# LANCL1

Organism: Homo sapiens
Source: Harmonizome dataset LINCS L1000 CMAP CRISPR Knockout Consensus Signatures
Set type: gene perturbation
Association: gene-gene associations by differential expression of gene A following perturbation of gene B
Measurement: gene expression by L1000 assay

LanC lantibiotic synthetase component C-like 1 (bacterial). This gene encodes a loosely associated peripheral membrane protein related to the LanC family of bacterial membrane-associated proteins involved in the biosynthesis of antimicrobial peptides. This protein may play a role as a peptide-modifying enzyme component in eukaryotic cells. Previously considered a member of the G-protein-coupled receptor superfamily, this protein is now in the LanC family. Multiple alternatively spliced variants, encoding the same protein, have been identified. [provided by RefSeq, Nov 2008] (NCBI Entrez Gene Database, 10314)

Increased expression (249):
NFATC3, ATP6V1D, ANXA3, BMP2, XIC, S100P, MYBPC1, CLIC3, RGCC, NEBL, CEACAM6, DKK1, RND3, CHI3L2, SFTPB, CHKB, GPRC5A, PRPF4, SYT17, TNNC1, HOPX, H1-0, HMOX1, AKR1C2, CIAO3,
HACD1, SIK1, VSNL1, CEMIP, SPOCK1, CD9, FXYD3, TIMM22, KLK11, CAPG, HSPA1A, TACC2, ACSL1, GPNMB, SPRR3, SFTPA2, NEDD9, SLC38A1, GPX3, EPB41L4B, MET, IRS2, MYOF, ABLIM1, SIRT3,
LITAF, ALDH5A1, NAV2, AVPI1, POU2AF1, SLPI, TP63, ALOX5AP, S100A12, SGK1, CUX1, FIS1, STC2, SFTPD, VEGFA, CSRP3, P3H2, C14orf132, SLC6A14, LBH, SCEL, RBM47, KLK10, TTN, SLCO4A1,
IFT57, BCL2L2, STAG3, ALOX15B, MALL, MRTFB, STAT3, ADRB2, TMPRSS2, MAGEA3, IRS1, SVIL, ID1, WSB2, TGM2, RFTN1, CSRP1, BMP7, AKAP1, CREB3L2, TSPAN7, DAAM1, GSTP1, SLC7A5, GOLM1,
WIF1, MAGEB2, CAV1, ASNS, CKM, BCL2A1, ID3, KLK13, RELB, KRT14, KLK12, GLUL, MICAL2, TACSTD2, TRIP6, SLC2A5, CD55, PPARG, MXRA7, NKX2-1, PLEK2, SPRY2, TRIB3, CXCL8, AKAP8L,
BTG2, HSPH1, RAPGEF2, BDNF, CITED2, SPRED2, GSPT1, CIT, WNK1, MLLT11, SH3GL3, WIPI1, GARS1, RHCG, ARG2, PDAP1, TRIM29, AMOTL2, BAG3, CDA, NAB1, NEDD4L, APOD, EMP2, PCDH9,
STK39, ACTA1, IRF6, PSMD5, TMPRSS11E, DDAH1, GALNT12, TGFB2, BCL2L1, HSPA4L, RNASET2, ALDH3A2, CEACAM7, DYNC1LI2, PSEN1, AREG, VTI1B, SOCS2, FZD5, PTCH1, GABARAPL1, COL4A3, TPD52L1, ABCC1, GDF15,
DDR2, ALCAM, ATP8A1, MARCO, IGF2BP3, ZBED2, MLF2, CUX2, PPL, TMPRSS11D, ESRP2, MAPK1, BRCA1, RAB11FIP1, GOT1, CRNN, CXCL13, PRTN3, CCNB1IP1, HPGD, PALLD, MYL2, FXR1, TNFSF9, COBL,
RTN2, ODC1, GMPR2, TMCC1, GNG4, HMGCS2, OXA1L, FGFBP1, AK1, AKR1C1, C1orf116, TMEM243, CHMP4A, SLC2A1, GPD1L, CD177, CAV2, TARS1, JPT2, AKR1B10, JUNB, TERF2, RRAGD, SPARCL1, EMC3,
SCGB1A1, KMT5B, TPST2, GDE1, PFN2, RHOF, KLF4, ATXN1, UNC13B, FOSB, SASH1, ARL8B, TESC, TLK2, MOSPD1, KRT17, INSR, GDPD3, TNFRSF21, RBPJ, SC5D, ENTREP1, ETHE1, PKP1

Decreased expression (249):
SSBP2, CXCL14, RPS4Y1, THBS1, BST2, GREM1, NPY1R, RARRES1, CD36, STK10, WT1, IFI6, IFI44L, WDR7, PLAT, SELENOP, PLXNC1, ANPEP, NID1, TOX3, IFI44, IFIT1, TMEM47, IFITM1, NTS,
CLEC2B, CASP1, DCLK1, SAMSN1, CXCL12, REG1A, MXRA5, ARID4A, DEGS1, CXADR, AGTR1, NUSAP1, PLAAT4, SAMHD1, HOXC6, GAS1, FGL2, DDX60, NELL2, NID2, AKR7A2, PRDX2, CFH, REG3A, FCGBP,
ENPEP, MX1, HOXB2, FRZB, CFB, GATM, LAPTM4B, QPRT, CLEC7A, SPINK1, LXN, CTSC, CPVL, ISYNA1, ADAM28, DCPH1, CDKN2C, CHST1, ITGA4, MCUB, SLC44A4, PDZK1, IRAK3, PBLD, RTN1,
PLEKHF2, MEIS2, NDN, PRKAR2B, COL14A1, TMT1A, MDK, TFPI, HGF, HS2ST1, NVL, SNAI2, EPYC, GCH1, SLC4A4, COL3A1, FCGR2B, SIGLEC1, CHN2, PDGFD, SST, ADH1B, NR2F1, STAB1, TGFBR3,
IFITM3, HERC5, DCN, AK4, LGALS13, RHOBTB1, AKR7A3, CLU, GBP1, HSPA13, LY6E, PPP1R1A, ELK3, ADRA2A, TMX4, MS4A6A, PDGFC, WWP1, XAF1, TUBA1A, CCL8, TSPAN12, GSTM3, C7, CPB1,
FCGR2A, AEBP1, TSPAN13, ADD3, PDZRN3, PTGER2, TMEM45A, RSAD2, SPART, ATP2B1, VPS13C, ALDOB, SYBU, ADH1C, ARHGAP15, IFITM2, CD302, CHEK2, RAB20, GCK, SLC3A1, BEX4, OAS2, STC1, HS3ST3A1,
ZEB2, ITM2A, NLGN4X, ABCA8, REG1B, ASPA, ROBO1, SCGB2A2, CXCL11, CPQ, NPTX2, TP53, LSM5, MFAP5, SERPINA3, RP2, SNRPG, GALNT6, DCK, IQGAP2, CYBB, COL10A1, HMGN5, MAFB, PTP4A2,
CASP8, ZNF329, CFI, GIMAP6, MTMR11, AKAP7, ZNF586, F2R, IL10RA, SERPINA5, IKBKE, RBM3, LEPROTL1, DEPTOR, UGT2B28, PLSCR4, RNASE1, ESR1, TRAF5, HNRNPL, OAS1, OAS3, MAMLD1, TGFBR2, CD163,
DHFR, IFNAR2, CD300A, LOX, CRIP1, MEN1, ALDH7A1, CD48, RUNX3, S100A2, MS4A4A, PSMA7, MMD, SP110, ERAP1, ADGRG2, MX2, DZIP1, NETO2, TM4SF4, CDH6, MARCHF1, ECM2, SUCO, RPA3,
APOBEC3G, PAN2, AOX1, ISG15, TBCA, CD99, SKIC3, LGALS2, COL11A1, NSG1, SUB1, OLFM1, DSE, ADAMDEC1, NREP, SARAF, NPEPL1, MCOLN1, PBX3, LOXL1, TMED7, TMBIM4, HERC6, KCNE4

Link: https://ncbi.nlm.nih.gov/gene/10314
